Gene list: LJP006 HME1 24H-WZ-4-145-0.37
Species: Homo sapiens
Database: Enrichr library LINCS L1000 Chem Pert
Set type: genes differentially expressed after treatment with a drug or compound
Resource: https://clue.io/

Up-regulated or higher (96):
- FBLN1 (fibulin 1)
- EDN3 (endothelin 3)
- IRS1 (insulin receptor substrate 1)
- RIOK3 (RIO kinase 3)
- CDH3 (cadherin 3)
- TPST2 (tyrosylprotein sulfotransferase 2)
- NUPR1 (nuclear protein 1, transcriptional regulator)
- SULF1 (sulfatase 1)
- IFITM1 (interferon induced transmembrane protein 1)
- FCGBP (Fc gamma binding protein)
- PIM1 (Pim-1 proto-oncogene, serine/threonine kinase)
- LMOD1 (leiomodin 1)
- LGALS3BP (galectin 3 binding protein)
- CCN1 (cellular communication network factor 1)
- MAFF (MAF bZIP transcription factor F)
- SAT1 (spermidine/spermine N1-acetyltransferase 1)
- CRABP2 (cellular retinoic acid binding protein 2)
- CCN2 (cellular communication network factor 2)
- GJA1 (gap junction protein alpha 1)
- TAGLN (transgelin)
- DAB2 (DAB adaptor protein 2)
- SCGB2A1 (secretoglobin family 2A member 1)
- CFD (complement factor D)
- KRT5 (keratin 5)
- TUFT1 (tuftelin 1)
- ST6GALNAC2 (ST6 N-acetylgalactosaminide alpha-2,6-sialyltransferase 2)
- IDS (iduronate 2-sulfatase)
- BASP1 (brain abundant membrane attached signal protein 1)
- TGFB1I1 (transforming growth factor beta 1 induced transcript 1)
- SEMA5A (semaphorin 5A)
- MVP (major vault protein)
- DNAJC15 (DnaJ heat shock protein family (Hsp40) member C15)
- TIMP3 (TIMP metallopeptidase inhibitor 3)
- RARRES1 (retinoic acid receptor responder 1)
- COL1A1 (collagen type I alpha 1 chain)
- SPINK2 (serine peptidase inhibitor Kazal type 2)
- OSR2 (odd-skipped related transciption factor 2)
- TPM2 (tropomyosin 2)
- RNASET2 (ribonuclease T2)
- CD24 (CD24 molecule)
- DUSP10 (dual specificity phosphatase 10)
- TRIM22 (tripartite motif containing 22)
- PCSK5 (proprotein convertase subtilisin/kexin type 5)
- IGFBP7 (insulin like growth factor binding protein 7)
- LAMA3 (laminin subunit alpha 3)
- TCEAL4 (transcription elongation factor A like 4)
- UCP2 (uncoupling protein 2)
- MXRA5 (matrix remodeling associated 5)
- GBP2 (guanylate binding protein 2)
- GRN (granulin precursor)
- LITAF (lipopolysaccharide induced TNF factor)
- PAMR1 (peptidase domain containing associated with muscle regeneration 1)
- ORAI3 (ORAI calcium release-activated calcium modulator 3)
- CD99 (CD99 molecule (Xg blood group))
- GBP1 (guanylate binding protein 1)
- OLFML2A (olfactomedin like 2A)
- PAPSS2 (3'-phosphoadenosine 5'-phosphosulfate synthase 2)
- IGFBP3 (insulin like growth factor binding protein 3)
- TPM1 (tropomyosin 1)
- PDCD4 (programmed cell death 4)
- SQSTM1 (sequestosome 1)
- TSC22D1 (TSC22 domain family member 1)
- TP53 (tumor protein p53)
- GADD45B (growth arrest and DNA damage inducible beta)
- RCN1 (reticulocalbin 1)
- IFITM2 (interferon induced transmembrane protein 2)
- C6orf62 (chromosome 6 open reading frame 62)
- CREG1 (cellular repressor of E1A stimulated genes 1)
- TRAM2 (translocation associated membrane protein 2)
- MME (membrane metalloendopeptidase)
- LAMP2 (lysosome associated membrane protein 2)
- RND3 (Rho family GTPase 3)
- ACTN1 (actinin alpha 1)
- SDCBP (syndecan binding protein)
- ARL4C (ARF like GTPase 4C)
- KRT18 (keratin 18)
- CLCA2 (chloride channel accessory 2)
- HLA-F (major histocompatibility complex, class I, F)
- MID1 (midline 1)
- SCGB1D2 (secretoglobin family 1D member 2)
- GSN (gelsolin)
- IFI27 (interferon alpha inducible protein 27)
- CD81 (CD81 molecule)
- THBS1 (thrombospondin 1)
- CALD1 (caldesmon 1)
- TPP1 (tripeptidyl peptidase 1)
- PKIG (cAMP-dependent protein kinase inhibitor gamma)
- ABCG2 (ATP binding cassette subfamily G member 2 (JR blood group))
- LBH (LBH regulator of Wnt signaling pathway)
- OLFML3 (olfactomedin like 3)
- MYL9 (myosin light chain 9)
- ADRB2 (adrenoceptor beta 2)
- GSTM3 (glutathione S-transferase mu 3)
- ABCA1 (ATP binding cassette subfamily A member 1)
- TPD52L1 (TPD52 like 1)
- PALLD (palladin, cytoskeletal associated protein)

Down-regulated or lower (71):
ACSL1, AKR1C1, AKR1C2, AKR1C3, APOBEC3B, ARHGDIA, AURKA, BIRC5, CCL19, CCNA2, CDA, CDCA3, CDK1, CDKN3, CENPA, CSGALNACT1, CYCS, DCLK1, DHRS2, DLGAP5, ECI2, EGR1, ENO1, FCER1A, FEN1,
FKBP5, FOXC1, GMDS, H4C3, HMMR, IFRD2, IGF2BP3, IGHM, IGL, INSIG1, ITGA6, KIF20A, LBR, LPL, MAP4K4, MMP1, NDC80, NFIB, NUSAP1, ODC1, PARP2, PBK, PCNA, PLK1, RAC2,
RACGAP1, RRM2, SERPINA1, SLC6A14, SLIT2, SMC1A, SPC25, SRM, STEAP1, STMN1, TACC3, TM4SF1, TMPO, TOP2A, TPX2, TSPAN8, UBE2C, UBE2S, USP13, YKT6, ZWINT
